Set: GSE77260_3_v_2_e2f1_human
Species: Homo sapiens
Database: Harmonizome dataset RummaGEO Gene Perturbation Signatures
Description: knockdown sictrl mesenchymal stem cells agasga aga umbilical cord wharton' jelly vs knockdown sie2f1 mesenchymal stem cells agasga umbilical cord wharton' jelly (RummaGEO, )
Study: GSE77260
Link: https://rummageo.com/term-search?q=GSE77260
Set type: gene perturbation
Association: gene-gene perturbation associations by differential expression of genes across RNA-seq samples from NCBI GEO
Measurement: gene expression by RNA-seq

Decreased expression (24):
- ADAM19 (ADAM metallopeptidase domain 19)
- ALKBH5 (alkB homolog 5, RNA demethylase)
- BLTP2 (bridge-like lipid transfer protein family member 2)
- CLPX (caseinolytic mitochondrial matrix peptidase chaperone subunit X)
- CMTM4 (CKLF like MARVEL transmembrane domain containing 4)
- E2F1 (E2F transcription factor 1)
- FAM20B (FAM20B glycosaminoglycan xylosylkinase)
- GOLM1 (golgi membrane protein 1)
- KATNAL1 (katanin catalytic subunit A1 like 1)
- KRTAP4-12 (keratin associated protein 4-12)
- LDLRAD3 (low density lipoprotein receptor class A domain containing 3)
- MAPK1 (mitogen-activated protein kinase 1)
- MED28 (mediator complex subunit 28)
- MFHAS1 (multifunctional ROCO family signaling regulator 1)
- MLLT11 (MLLT11 transcription factor 7 cofactor)
- MTPN (myotrophin)
- OCRL (OCRL inositol polyphosphate-5-phosphatase)
- OTOF (otoferlin)
- PA2G4 (proliferation-associated 2G4)
- PLCXD2 (phosphatidylinositol specific phospholipase C X domain containing 2)
- PLEKHB2 (pleckstrin homology domain containing B2)
- SMIM13 (small integral membrane protein 13)
- SOCS4 (suppressor of cytokine signaling 4)
- VAMP3 (vesicle associated membrane protein 3)
